Organism: Homo sapiens
Source: Enrichr library LINCS L1000 Chem Pert
Set type: genes differentially expressed after treatment with a drug or compound
Resource: https://clue.io/

Up-regulated or higher (38):
- ACTA1 (actin alpha 1, skeletal muscle)
- ADH1B (alcohol dehydrogenase 1B (class I), beta polypeptide)
- AGTR1 (angiotensin II receptor type 1)
- ANOS1 (anosmin 1)
- AOX1 (aldehyde oxidase 1)
- CA1 (carbonic anhydrase 1)
- CEACAM7 (CEA cell adhesion molecule 7)
- CHST2 (carbohydrate sulfotransferase 2)
- CLCA4 (chloride channel accessory 4)
- COL18A1 (collagen type XVIII alpha 1 chain)
- DAXX (death domain associated protein)
- DUT (deoxyuridine triphosphatase)
- EPB41L3 (erythrocyte membrane protein band 4.1 like 3)
- FABP7 (fatty acid binding protein 7)
- FGF13 (fibroblast growth factor 13)
- GALNT12 (polypeptide N-acetylgalactosaminyltransferase 12)
- GPC4 (glypican 4)
- GRIA2 (glutamate ionotropic receptor AMPA type subunit 2)
- HLA-DPA1 (major histocompatibility complex, class II, DP alpha 1)
- IRS2 (insulin receptor substrate 2)
- LY75 (lymphocyte antigen 75)
- MAGI2 (membrane associated guanylate kinase, WW and PDZ domain containing 2)
- MAL (mal, T cell differentiation protein (MAL blood group))
- MT1F (metallothionein 1F)
- MT1M (metallothionein 1M)
- NAP1L3 (nucleosome assembly protein 1 like 3)
- RARRES1 (retinoic acid receptor responder 1)
- RARRES2 (retinoic acid receptor responder 2)
- RASGRP1 (RAS guanyl releasing protein 1)
- SELENBP1 (selenium binding protein 1)
- SELL (selectin L)
- SERPINA3 (serpin family A member 3)
- SLC4A4 (solute carrier family 4 member 4)
- SORBS2 (sorbin and SH3 domain containing 2)
- SPOCK1 (SPARC (osteonectin), cwcv and kazal like domains proteoglycan 1)
- SULF1 (sulfatase 1)
- TNNT1 (troponin T1, slow skeletal type)
- ZIC1 (Zic family zinc finger 1)

Down-regulated or lower (25):
A2M ZW10 FLG PERP PHLDA1 ZNF395 MYO6 PIP WWC1 CASP7 CXCL14 SHB CCL20 AUTS2 CADM1 KLK5 CLEC2B HPGD STC2 CTNND1 S100A8 IPO13 CD47 TESC JCHAIN

Gene list: LJP009 PC3 24H-ALW-II-38-3-3.33
